Gene list: Markers Of Emboliform Nucleus In Cerebellar Nucleus PMID22996553
Species: Homo sapiens
Database: Enrichr library HDSigDB Human 2021
Study: PMID:22996553
Set type: gene signatures collected for Huntington's disease research
Resource: https://www.hdinhd.org/

Genes (11):
RAMP3 EHF CHP2 TSPAN8 CTSL TMEM139 CTSV PDGFD IGSF11 NRK ALKAL2
